Organism: Homo sapiens
Source: ChEA3 benchmark signatures
Content: genes that go up after a single transcription factor is knocked out, knocked down or overexpressed (GEO study)

Genes (220):
RIGI, EXOSC2, SULF2, ACOT9, TOR3A, PIM1, MX2, PIK3R6, PMP2, SLC20A1, DLX2, LOXL3, PSMB10, ST3GAL5, TRMT61A, CFTR, RTP4, MYC, KRT6A, WDR4, PLAC8, TARBP2, KANK4, IGSF11, TOMM5,
POLE4, RNASEH2A, MAF, GJB4, NDUFAF4, RDH10, LGALS3BP, PMM2, BYSL, SARDH, CLCF1, ABCA1, FRMD4A, RFLNB, XDH, CGAS, UBE3D, PTGS2, CXCL1, CDCP2, PLA2G4A, AIF1L, GRWD1, MSLN, FLNB,
MRGPRX2, GBP7, MED22, ATP5F1E, DTX3L, PTPN21, PADI1, RSAD2, EEIG1, MCC, USP18, TNFRSF12A, DOK1, IFIT1, ANK1, TRIM21, ANGPTL2, CLDN1, SRGAP3, PADI3, SAMD9L, ATG3, HEXA, BST2, MALAT1,
CXCL5, SMAD6, MLF2, EMP1, NUBP2, STAT1, CTU2, CHURC1, KIFC3, S100A16, MGP, MNDA, LGR6, WFDC12, CYLD, PSTPIP2, ID3, SLC39A11, OAS2, KRT19, HAVCR2, XAF1, MRPL46, P4HA3, NFKBIZ,
FEZ2, TIMP1, MICAL2, MTMR10, PLS3, KIRREL1, ITGA5, DDX24, ARF4, SNORA75, CXCL10, SCARNA13, ECM1, RRP12, LFNG, TOM1, SDC1, DLG5, GPD1, IRGM, SBSN, FXYD5, ERAP1, ELFN1, PPBP,
KALRN, FBLN2, CSF1, MRPS26, IRF7, CLCN7, CTDSP1, RASSF8, ELMOD1, MRTFA, IL2RG, CYP1B1, OTUD6B, PLAUR, CHST11, PHLDB2, SMAD7, RMDN2, ZDHHC23, MRPL36, SNORA33, CALCA, ATP6V1B2, PRPF31, OLFML3,
TMEM171, NECTIN1, TRIM26, APCDD1, ISG15, PADI2, TNFAIP3, ITGA2, NCBP2, NGF, TIMM10, KRT15, MAP2K3, TMEM18, USP16, SYT13, LIMD1, OASL, NIPAL1, CCK, GTF2H1, CMTR1, CRTAP, IRF9, GML,
DDX60, KRT23, ELMOD2, NAA20, RELT, HERC6, SELL, SEMA5A, KRT13, DPEP1, MINDY3, AEN, CTNNBL1, CDSN, GBP3, CCL5, MRPS28, IFI44, TRIM44, VDR, SCGB1A1, STEAP4, OAS3, S100A7A, GET1,
TNNT2, GGCT, CEMIP2, TGFBRAP1, DCDC2C, AKAP12, ARAP2, PPP1R3A, CCDC25, MX1, GCNT3, STXBP1, DENND1A, PDK4, NDUFA9, CXCL2, RNF213, EFNB2, FOLH1, HIP1

Experiment: IRF9 OE HUMAN GSE50002 CREEDSID GENE 1657 UP
